Organism: Homo sapiens
Source: Harmonizome dataset LINCS L1000 CMAP Signatures of Differentially Expressed Genes for Small Molecules
Set type: small molecule perturbation
Association: gene-small molecule associations by differential expression of gene following small molecule perturbation
Measurement: gene expression by L1000 assay

Increased expression (60):
1060P11.3, AGR2, AKR1B1, ALDH1A1, ANXA3, APOC1, BHLHE41, BZW2, CES1, CFI, CHI3L1, CLEC11A, COL9A3, CTSA, DDIT3, DHCR24, EEF1A2, EPCAM, FADS1, FTH1, GADD45B, GDF15, GOLGA8A, GOLGA8H, GPNMB,
GULP1, HERPUD1, HHEX, HMOX1, INSIG1, IRS2, KAZN, LCN2, LYN, MAST2, ME1, MT1F, NEU1, NPC2, NQO1, NUPR1, PDGFRL, PIR, PLAAT3, PRNP, PROM1, PTPRN2, QPCT, RRAGD, S100P,
SCD, SLC7A11, SQSTM1, STX3, TSPAN8, TXNRD1, UCHL1, VAT1, VLDLR, WFDC2

Decreased expression (29):
HOXB6, HLA-DQB1, HLA-DQA1, CEACAM1, SCGB2A2, NIT1, KIF20A, PPBP, ZFP36L2, EMP1, CDK2, NAT1, FGFBP1, TUBB2A, SPRED2, COL6A1, CPE, ENPP2, CDC42, MAGEA6, KRT17, PLA2G4A, PRKCA, MAGEA3, PXMP2,
EGFR, SCGB1D2, PRPF4, ALDOB

Set: BRD-A90451247_KU-60019_HT29_24_h_10_um
